CPC017 A549 24H-dexamethasone-10.0
Homo sapiens, Enrichr library LINCS L1000 Chem Pert

Set type: genes differentially expressed after treatment with a drug or compound
Resource: https://clue.io/

Up-regulated or higher (65):
- ABI2 (abl interactor 2)
- ACO2 (aconitase 2)
- ADA (adenosine deaminase)
- ADAP1 (ArfGAP with dual PH domains 1)
- ADRA1A (adrenoceptor alpha 1A)
- ADRA2A (adrenoceptor alpha 2A)
- ADRA2B (adrenoceptor alpha 2B)
- AGFG2 (ArfGAP with FG repeats 2)
- AHNAK (AHNAK nucleoprotein)
- AKAP13 (A-kinase anchoring protein 13)
- AP3D1 (adaptor related protein complex 3 subunit delta 1)
- ARID5B (AT-rich interaction domain 5B)
- ARPC2 (actin related protein 2/3 complex subunit 2)
- ATP6AP2 (ATPase H+ transporting accessory protein 2)
- BAZ2A (bromodomain adjacent to zinc finger domain 2A)
- BCL6 (BCL6 transcription repressor)
- BTBD2 (BTB domain containing 2)
- C11orf71 (chromosome 11 open reading frame 71)
- CAPZA2 (capping actin protein of muscle Z-line subunit alpha 2)
- CASP6 (caspase 6)
- CCDC144A (coiled-coil domain containing 144A)
- CCDC59 (coiled-coil domain containing 59)
- CCHCR1 (coiled-coil alpha-helical rod protein 1)
- CCL18 (C-C motif chemokine ligand 18)
- CCND3 (cyclin D3)
- CD86 (CD86 molecule)
- CD8A (CD8 subunit alpha)
- CENPN (centromere protein N)
- CHCHD7 (coiled-coil-helix-coiled-coil-helix domain containing 7)
- CLDN18 (claudin 18)
- CNPPD1 (cyclin Pas1/PHO80 domain containing 1)
- CRIM1 (cysteine rich transmembrane BMP regulator 1)
- DLGAP4 (DLG associated protein 4)
- DPH2 (diphthamide biosynthesis 2)
- EDA (ectodysplasin A)
- EHD1 (EH domain containing 1)
- EIF3M (eukaryotic translation initiation factor 3 subunit M)
- ELOC (elongin C)
- ESR1 (estrogen receptor 1)
- HCG4B (HLA complex group 4B)
- HOXA11 (homeobox A11)
- IL16 (interleukin 16)
- INVS (inversin)
- KIF1B (kinesin family member 1B)
- LAP3 (leucine aminopeptidase 3)
- LGI1 (leucine rich glioma inactivated 1)
- MAP7D1 (MAP7 domain containing 1)
- MIR9-1HG (MIR9-1 host gene)
- NIPSNAP1 (nipsnap homolog 1)
- NPHP4 (nephrocystin 4)
- OTOF (otoferlin)
- PAPPA2 (pappalysin 2)
- PDIA5 (protein disulfide isomerase family A member 5)
- PRCP (prolylcarboxypeptidase)
- PRDX1 (peroxiredoxin 1)
- RNF34 (ring finger protein 34)
- SIRT3 (sirtuin 3)
- SMAD3 (SMAD family member 3)
- SORBS3 (sorbin and SH3 domain containing 3)
- TCTA (T cell leukemia translocation altered)
- TIPARP (TCDD inducible poly(ADP-ribose) polymerase)
- TNK2 (tyrosine kinase non receptor 2)
- TRIM13 (tripartite motif containing 13)
- USP14 (ubiquitin specific peptidase 14)
- ZNF451 (zinc finger protein 451)

Down-regulated or lower (95):
- CDKN2D (cyclin dependent kinase inhibitor 2D)
- ANKRD27 (ankyrin repeat domain 27)
- GNA15 (G protein subunit alpha 15)
- APOBEC3G (apolipoprotein B mRNA editing enzyme catalytic subunit 3G)
- CMAS (cytidine monophosphate N-acetylneuraminic acid synthetase)
- LHX1 (LIM homeobox 1)
- DCAKD (dephospho-CoA kinase domain containing)
- CD7 (CD7 molecule)
- DHRS11 (dehydrogenase/reductase 11)
- ALAD (aminolevulinate dehydratase)
- ALX3 (ALX homeobox 3)
- ARIH2 (ariadne RBR E3 ubiquitin protein ligase 2)
- ALOX12 (arachidonate 12-lipoxygenase, 12S type)
- CPNE6 (copine 6)
- CASK (calcium/calmodulin dependent serine protein kinase)
- POLR1HASP (POLR1H antisense, pseudogene)
- DPT (dermatopontin)
- FAM149A (family with sequence similarity 149 member A)
- GADD45A (growth arrest and DNA damage inducible alpha)
- FUBP1 (far upstream element binding protein 1)
- DDX27 (DEAD-box helicase 27)
- AP4S1 (adaptor related protein complex 4 subunit sigma 1)
- ATXN2L (ataxin 2 like)
- ELF5 (E74 like ETS transcription factor 5)
- BCAR3 (BCAR3 adaptor protein, NSP family member)
- ATAD2 (ATPase family AAA domain containing 2)
- SNHG20 (small nucleolar RNA host gene 20)
- TOP2A (DNA topoisomerase II alpha)
- ZP2 (zona pellucida glycoprotein 2)
- CLN8 (CLN8 transmembrane ER and ERGIC protein)
- FOLH1 (folate hydrolase 1)
- CD55 (CD55 molecule (Cromer blood group))
- ZNRF4 (zinc and ring finger 4)
- CARMIL1 (capping protein regulator and myosin 1 linker 1)
- ABCA6 (ATP binding cassette subfamily A member 6)
- GNPDA1 (glucosamine-6-phosphate deaminase 1)
- NREP (neuronal regeneration related protein)
- ASTN1 (astrotactin 1)
- ZNHIT1 (zinc finger HIT-type containing 1)
- PPWD1 (peptidylprolyl isomerase domain and WD repeat containing 1)
- NALF2 (NALCN channel auxiliary factor 2)
- BMP7 (bone morphogenetic protein 7)
- PIK3C2B (phosphatidylinositol-4-phosphate 3-kinase catalytic subunit type 2 beta)
- HDC (histidine decarboxylase)
- PROS1 (protein S)
- RADX (RPA1 related single stranded DNA binding protein, X-linked)
- ADGRE3 (adhesion G protein-coupled receptor E3)
- DTNB (dystrobrevin beta)
- EED (embryonic ectoderm development)
- CDKL3 (cyclin dependent kinase like 3)
- ZNF93 (zinc finger protein 93)
- H2AC8 (H2A clustered histone 8)
- NPR2 (natriuretic peptide receptor 2)
- FAM149B1 (family with sequence similarity 149 member B1)
- CYP3A7 (cytochrome P450 family 3 subfamily A member 7)
- ATG12 (autophagy related 12)
- NOS3 (nitric oxide synthase 3)
- C6orf62 (chromosome 6 open reading frame 62)
- PRPF18 (pre-mRNA processing factor 18)
- AGPAT1 (1-acylglycerol-3-phosphate O-acyltransferase 1)
- NRIP3 (nuclear receptor interacting protein 3)
- TMEM97 (transmembrane protein 97)
- XPNPEP2 (X-prolyl aminopeptidase 2)
- AKT1 (AKT serine/threonine kinase 1)
- ARHGAP19 (Rho GTPase activating protein 19)
- ARL4C (ARF like GTPase 4C)
- BSPRY (B-box and SPRY domain containing)
- COL10A1 (collagen type X alpha 1 chain)
- FAM153A (family with sequence similarity 153 member A)
- DPF2 (double PHD fingers 2)
- TOR1A (torsin family 1 member A)
- FTSJ1 (FtsJ RNA 2'-O-methyltransferase 1)
- AP3S2 (adaptor related protein complex 3 subunit sigma 2)
- ZPBP (zona pellucida binding protein)
- PPP2R5D (protein phosphatase 2 regulatory subunit B'delta)
- PAN2 (poly(A) specific ribonuclease subunit PAN2)
- GPRASP3 (G protein-coupled receptor associated sorting protein family member 3)
- ANKRA2 (ankyrin repeat family A member 2)
- RPL39L (ribosomal protein L39 like)
- ARHGAP22 (Rho GTPase activating protein 22)
- ATP6V1D (ATPase H+ transporting V1 subunit D)
- EPB41L1 (erythrocyte membrane protein band 4.1 like 1)
- FGF18 (fibroblast growth factor 18)
- CLEC16A (C-type lectin domain containing 16A)
- ABCA5 (ATP binding cassette subfamily A member 5)
- PRR5 (proline rich 5)
- SH3BP5 (SH3 domain binding protein 5)
- ZNF839 (zinc finger protein 839)
- NPC1 (NPC intracellular cholesterol transporter 1)
- ACSBG1 (acyl-CoA synthetase bubblegum family member 1)
- AQP1 (aquaporin 1 (Colton blood group))
- MVB12B (multivesicular body subunit 12B)
- NOSIP (nitric oxide synthase interacting protein)
- ZRSR2 (zinc finger CCCH-type, RNA binding motif and serine/arginine rich 2)
- ZNF84 (zinc finger protein 84)
